Organism: Homo sapiens
Source: Enrichr library LINCS L1000 Chem Pert Consensus Sigs
Set type: genes differentially expressed after treatment with a drug or compound
Resource: https://maayanlab.cloud/sigcom-lincs/#/Download

Up-regulated or higher (247):
ABHD5, ACOX2, ACTA2, ACTG2, ADGRL2, ADIRF, ADK, ADORA2B, AFF1, ALCAM, ANKRD46, ANPEP, ANXA1, ANXA6, APMAP, ARID1A, ARL1, ASS1, ATAD2, ATF6, ATN1, B3GNT2, BBOX1, BCAM, BMP4,
BTG3, C1QBP, CARMIL1, CAVIN2, CCL2, CD14, CD1A, CD302, CDC20, CDC25A, CDS2, CFB, CFD, CFI, CHSY1, CLEC10A, CLNS1A, COL18A1, COL9A3, COPZ2, CRABP2, CST3, CTSH, CXCL2, CXCL8,
CYBRD1, CYP26B1, CYP4B1, CYP4F3, DCBLD2, DDAH2, DDX21, DEFB1, DKK1, DPYD, DSCC1, DUSP1, EBAG9, ECHDC3, ELAVL1, ELMO1, EMP2, EMP3, ENPP2, EPAS1, EPB41L1, EPHX1, ESR1, EXT1, F3,
FAM107A, FCER1A, FCGR2A, FCGR2B, FCGR2C, FERMT2, FGF9, FGL2, FKBP10, FKBP5, FLRT3, FMO3, FOLR1, FPR3, FSCN1, FZD1, FZD6, GAB2, GABBR2, GABPB1, GABRE, GALNT12, GAS6, GASK1B, GLUL,
GNA13, GNAI1, GNAI2, GNG5, GNL3, GPHN, GPR37, GPRC5A, GPX1, HACD3, HERC5, HERPUD1, HHEX, HPCAL1, HPGD, HSD17B11, HSP90B1, HSPA5, ID1, ID3, IFI16, IFI27, IFI44, IFI44L, IFIH1,
IFIT1, IGFBP4, IGFBP6, IGSF1, IGSF3, IMPDH2, ISG15, KCNJ15, KCNJ16, KCTD12, KIF14, KRT23, LAMP3, LAP3, LAPTM5, LMO2, LSM5, MALL, MANF, MBOAT7, MDFIC, ME2, MEF2A, METRN, MGP,
MID1IP1, MOK, MSH6, MSLN, MT1E, MT1HL1, MT1X, MX1, MYH14, MYL9, MYLK, MYO1B, NCAPD2, NELL2, NFKBIA, NKX2-1, NMU, NOLC1, NPRL2, NRP1, NT5E, NTRK2, NTS, OAS2, ODC1,
OLFML2A, OLFML3, PAK1, PAN2, PARM1, PBX3, PDK4, PEBP1, PER2, PLEKHJ1, POSTN, PPL, PRKCD, PRPF4, PSAT1, PSMA7, PSMF1, PTPRO, PTX3, PWP1, RAB21, RAB27A, RABEP1, RASGRP3, RBMS3,
RGS4, RIOX2, RNF167, RNH1, RPA2, RRBP1, RXYLT1, SELENBP1, SERPING1, SERPINH1, SFTPA2, SFTPB, SFTPD, SHQ1, SLC2A10, SLC39A4, SLC39A6, SLC6A14, SLPI, SORBS3, SPCS1, SPINK5, SRGN, SSBP2, STC1,
STIMATE, TBC1D31, TFDP1, TFPI2, TGFA, TGFBR2, THBD, TIMM22, TIMP2, TMEM243, TMT1A, TNFRSF11B, TNNT1, TRAK1, TSPAN4, U2AF1, VSNL1, WDR3, XK, YBX3, ZFP36, ZNF395

Down-regulated or lower (246):
ABCC4, ACKR3, ACSL1, ACSL3, AGR2, AGT, AKAP7, ALDH1A1, APLP2, ARG2, ARID5B, ARPP19, ASCL1, ASNS, ATF3, ATP8B1, ATP9A, AZU1, BCL2A1, BEX1, BIRC2, C1QTNF3, CAB39, CALML5, CAMK2N1,
CAMP, CASP10, CASP3, CAST, CCNB1, CD320, CD52, CEACAM7, CEACAM8, CENPU, CHMP4A, CLCN3, COL14A1, CORO1B, CP, CPNE3, CREB1, CRISP3, CTSK, DCAF6, DDA1, DEGS1, DENND2D, DGKZ, DLK1,
DPP6, EGLN3, EIF5A, ELOVL5, ERBIN, F2R, FABP1, FABP4, FAM13A, FAM13B, FBXW12, FCN1, FEZ1, FGF13, FHL1, FILIP1L, FIS1, FN1, FNBP1, FOXG1, FOXJ3, FTH1, FXYD3, FXYD6, GALNT6,
GALNT7, GCC2, GCH1, GCLC, GCNT3, GDF15, GEM, GNA11, GNG12, GPM6A, GRB7, GREM1, GSTT1, GUCY1A1, GULP1, GYG1, GZMA, GZMK, HEPH, HEXB, HMOX1, HSD17B2, HTR2B, HTRA1, IL13RA1,
IL1A, ILK, INPP1, INPP5A, ITGAL, KCND3, KLK3, KLK5, KLRK1, KRT20, LCN2, LGALS2, LPL, LRRC49, LTB, LTF, LUM, MB, MDK, MLPH, MMP9, MN1, MSMB, MXRA7, MYO1D,
MYO6, NCALD, NKG7, NLGN4X, NPTN, NPY, NPY1R, NUPR1, OAT, OAZ1, OLFM4, OPTN, ORM1, P2RX1, P4HA1, PBLD, PCK1, PCP4, PCSK1, PDE10A, PDGFA, PDGFRA, PDLIM1, PDLIM3, PDLIM5,
PEG10, PENK, PFKFB3, PFN2, PGGHG, PGLYRP1, PIK3R1, PIM1, PIP, PLA2G2A, PLCB1, PLIN2, POLR2E, PPA2, PPIE, PPM1B, PPP1CA, PRKACB, PRKCB, PRKCZ, PRKD1, PROM1, PRUNE2, PTGS2, PTK2,
PTN, PTP4A3, PTPRD, QPCT, RAB29, RAB5B, RAMP1, RBM3, REEP1, REG1A, REXO2, RGS2, RHOC, RPS4Y1, RUFY2, S100A12, S100A4, S100P, SAMD4A, SC5D, SCD, SCGB1D2, SCGB2A1, SCRG1, SEMA5A,
SEMA6A, SERINC5, SERPINB6, SH3BGRL, SH3BP4, SHTN1, SLC26A2, SLC26A3, SLC2A5, SLC2A6, SLC30A1, SLC33A1, SLC38A1, SLC44A4, SLC6A8, SLC75A1, SMS, SNAP23, SOCS2, SORBS1, SORL1, SOX9, SPON1, STK10, STK25,
STX3, TBC1D9, TCF7, TCIM, TFF3, TNFAIP8, TOX3, TPP1, TRAPPC3, TSC22D1, TSC22D2, TTC39A, UCP2, UGDH, VNN1, VPS13C, WLS, ZBTB20, ZKSCAN1, ZNF160, ZNF721

Gene set: WAY-213613
